# APTO-253_A498

Organism: Homo sapiens
Source: Harmonizome dataset Tahoe Therapeutics Tahoe 100M Perturbation Atlas
Set type: drug perturbation
Association: gene-drug perturbation associations by differential expression of gene following drug perturbation
Measurement: gene expression by RNA-seq

APTO-253 perturbation in A498 cell line (Tahoe Therapeutics)

Increased expression (100):
FTL, FTH1, IGFBP3, VIM, TMSB10, SPARC, B2M, GAPDH, CP, PLOD2, RPS8, HLA-B, RPL35A, RPS4X, RPL34, RPS6, HSPB1, RPL23, EIF1, AKR1B1, EEF2, HSP90B1, RND3, ZFP36L1, GLIS3,
ASPH, HSPD1, RPL12, RPS19, GDF15, PFN1, RPL8, TFPI, MGST1, TPT1, RAI14, CXCL8, RPLP1, RPLP2, IFI16, RPLP0, IFITM3, HLA-A, MT2A, S100A9, OSMR, RPL30, CA12, RPL35, RPL26,
HMGB1, SERPINE1, S100A10, RPS13, TFPI2, RACK1, S100A6, RPL31, KPNB1, TXNRD1, RPL28, IFI6, PBX1, GPC5, NRP1, EIF4A1, ENO1, PALLD, CALD1, PABPC1, MYADM, S100A11, RPS17, VCAM1, RPS27,
RPS24, UBC, RPL36, RPL32, RPL19, TKT, PTMA, RPS14, LIMA1, RPS23, EIF5B, CD63, IFITM1, RPL36A, RPS5, HLA-C, IFI27, RSL1D1, LDHA, PLIN2, SOD1, TMED9, LOC102724023, ARL6IP1, HSP90AB1

Decreased expression (100):
TRIO, NAV2, HNRNPA2B1, FNDC3B, MYH9, SPAG9, ZC3HAV1, SPTBN1, NAMPT, GPC6, FMNL2, KCNMA1, NRIP1, MSN, FRMD4A, RUNX1, EXT1, PAX8, UBA6, ANKRD33B, ZCCHC7, CADM1, CLTC, ECPAS, CDK6,
XPO1, PTPRJ, ABCA1, HIVEP2, APP, RBM39, UBR5, YWHAQ, RNF220, MAP4K4, ANKRD11, KMT2E, SBF2, NDRG1, TPST1, NUFIP2, SOD2, TTC28, ZFAND3, ANLN, RPS2, PDE4D, UBQLN1, EPB41L2, KMT2C,
PTK2, ARHGAP26, OSBPL3, SUCO, SND1, AGAP1, NUP98, RICTOR, FAF1, AKT3, ZFC3H1, GRB10, DDIT4, HNRNPU, DIAPH3, MACF1, COG6, COG5, BIRC6, KDM6A, UBAP2, LAMC1, YWHAG, ANKRD17, USP34,
NCKAP1, MYO10, WAC, SLC35F3, SRPK2, SSH2, SDCBP, ZC3H11A, GFPT1, GOLGA3, ANXA5, ARFGEF1, ASAP1, SMAD3, WNK1, AHNAK, LOXL2, WDR43, RAB1A, JAK1, SP3, PUM2, TPM3, IARS1, DST
